LJP009 A375 24H-JWE-035-10
Homo sapiens, Enrichr library LINCS L1000 Chem Pert

Set type: genes differentially expressed after treatment with a drug or compound
Resource: https://clue.io/

Up-regulated or higher (148):
- HMGCR (3-hydroxy-3-methylglutaryl-CoA reductase)
- ENO2 (enolase 2)
- H2BC12L (H2B clustered histone 12 like)
- LDLR (low density lipoprotein receptor)
- GOLGA8H (golgin A8 family member H)
- SLC25A4 (solute carrier family 25 member 4)
- SULF1 (sulfatase 1)
- TPD52 (tumor protein D52)
- DNAJC6 (DnaJ heat shock protein family (Hsp40) member C6)
- HMOX1 (heme oxygenase 1)
- INSM1 (INSM transcriptional repressor 1)
- CADM1 (cell adhesion molecule 1)
- SLC16A6 (solute carrier family 16 member 6)
- TOX3 (TOX high mobility group box family member 3)
- COL11A1 (collagen type XI alpha 1 chain)
- DMTF1 (cyclin D binding myb like transcription factor 1)
- BSDC1 (BSD domain containing 1)
- NEU1 (neuraminidase 1)
- PALLD (palladin, cytoskeletal associated protein)
- SCD (stearoyl-CoA desaturase)
- OLFM4 (olfactomedin 4)
- TPP1 (tripeptidyl peptidase 1)
- SLC6A8 (solute carrier family 6 member 8)
- ATP2A3 (ATPase sarcoplasmic/endoplasmic reticulum Ca2+ transporting 3)
- CDK14 (cyclin dependent kinase 14)
- IDS (iduronate 2-sulfatase)
- COMP (cartilage oligomeric matrix protein)
- ZBTB20 (zinc finger and BTB domain containing 20)
- LYZ (lysozyme)
- ORAI3 (ORAI calcium release-activated calcium modulator 3)
- LSS (lanosterol synthase)
- DNAJB2 (DnaJ heat shock protein family (Hsp40) member B2)
- PLS1 (plastin 1)
- KIF2C (kinesin family member 2C)
- FABP4 (fatty acid binding protein 4)
- CYBA (cytochrome b-245 alpha chain)
- KCNK3 (potassium two pore domain channel subfamily K member 3)
- WIPI1 (WD repeat domain, phosphoinositide interacting 1)
- COX7A1 (cytochrome c oxidase subunit 7A1)
- SQSTM1 (sequestosome 1)
- LPIN1 (lipin 1)
- RRAGC (Ras related GTP binding C)
- PDZK1IP1 (PDZK1 interacting protein 1)
- ALOX5 (arachidonate 5-lipoxygenase)
- LXN (latexin)
- EFNB2 (ephrin B2)
- TM7SF2 (transmembrane 7 superfamily member 2)
- CYP1A1 (cytochrome P450 family 1 subfamily A member 1)
- FDPS (farnesyl diphosphate synthase)
- JUND (JunD proto-oncogene, AP-1 transcription factor subunit)
- ALDOC (aldolase, fructose-bisphosphate C)
- CEMIP2 (cell migration inducing hyaluronidase 2)
- VAMP1 (vesicle associated membrane protein 1)
- DUSP10 (dual specificity phosphatase 10)
- ALDOA (aldolase, fructose-bisphosphate A)
- SAT1 (spermidine/spermine N1-acetyltransferase 1)
- SERPINB1 (serpin family B member 1)
- FADS1 (fatty acid desaturase 1)
- VAT1 (vesicle amine transport 1)
- IDI1 (isopentenyl-diphosphate delta isomerase 1)
- ASPH (aspartate beta-hydroxylase)
- DHCR24 (24-dehydrocholesterol reductase)
- GPNMB (glycoprotein nmb)
- CAMK2N1 (calcium/calmodulin dependent protein kinase II inhibitor 1)
- NEBL (nebulette)
- PHYH (phytanoyl-CoA 2-hydroxylase)
- FAM50A (family with sequence similarity 50 member A)
- SEMA6A (semaphorin 6A)
- ITPRID2 (ITPR interacting domain containing 2)
- BHLHE41 (basic helix-loop-helix family member e41)
- AOX1 (aldehyde oxidase 1)
- CD24 (CD24 molecule)
- TCN1 (transcobalamin 1)
- GLRX (glutaredoxin)
- DUSP4 (dual specificity phosphatase 4)
- GREM1 (gremlin 1, DAN family BMP antagonist)
- ACLY (ATP citrate lyase)
- DHCR7 (7-dehydrocholesterol reductase)
- STXBP1 (syntaxin binding protein 1)
- ARMCX2 (armadillo repeat containing X-linked 2)
- NUPR1 (nuclear protein 1, transcriptional regulator)
- FADS2 (fatty acid desaturase 2)
- CYP51A1 (cytochrome P450 family 51 subfamily A member 1)
- MAPKAPK2 (MAPK activated protein kinase 2)
- CD55 (CD55 molecule (Cromer blood group))
- SNHG14 (small nucleolar RNA host gene 14)
- CLCN3 (Cl-/H+ antiporter 3)
- HMGCS1 (3-hydroxy-3-methylglutaryl-CoA synthase 1)
- GPX2 (glutathione peroxidase 2)
- SC5D (sterol-C5-desaturase)
- RPS4Y1 (ribosomal protein S4 Y-linked 1)
- GOLGA8B (golgin A8 family member B)
- DUSP5 (dual specificity phosphatase 5)
- H2BC12 (H2B clustered histone 12)
- MVP (major vault protein)
- HLA-DQA1 (major histocompatibility complex, class II, DQ alpha 1)
- ENAH (ENAH actin regulator)
- MSMO1 (methylsterol monooxygenase 1)
- ABCF3 (ATP binding cassette subfamily F member 3)
- NEAT1 (nuclear paraspeckle assembly transcript 1)
- TFF1 (trefoil factor 1)
- SULT1C2 (sulfotransferase family 1C member 2)
- FDFT1 (farnesyl-diphosphate farnesyltransferase 1)
- NRCAM (neuronal cell adhesion molecule)
- PEG10 (paternally expressed 10)
- MXI1 (MAX interactor 1, dimerization protein)
- SQLE (squalene epoxidase)
- ROBO1 (roundabout guidance receptor 1)
- EEF1A2 (eukaryotic translation elongation factor 1 alpha 2)
- MAP1LC3B (microtubule associated protein 1 light chain 3 beta)
- IRS2 (insulin receptor substrate 2)
- C14orf132 (chromosome 14 open reading frame 132)
- LIPG (lipase G, endothelial type)
- INSIG1 (insulin induced gene 1)
- PBXIP1 (PBX homeobox interacting protein 1)
- CDKN1A (cyclin dependent kinase inhibitor 1A)
- CCNG2 (cyclin G2)
- ST6GALNAC5 (ST6 N-acetylgalactosaminide alpha-2,6-sialyltransferase 5)
- TIPARP (TCDD inducible poly(ADP-ribose) polymerase)
- FASN (fatty acid synthase)
- MID1 (midline 1)
- ID2 (inhibitor of DNA binding 2)
- H3C10 (H3 clustered histone 10)
- H2BC5 (H2B clustered histone 5)
- LCN2 (lipocalin 2)
- QPCT (glutaminyl-peptide cyclotransferase)
- WDTC1 (WD and tetratricopeptide repeats 1)
- PYCARD (PYD and CARD domain containing)
- BTG1 (BTG anti-proliferation factor 1)
- ANXA3 (annexin A3)
- SOX9 (SRY-box transcription factor 9)
- MSRB2 (methionine sulfoxide reductase B2)
- ENPP1 (ectonucleotide pyrophosphatase/phosphodiesterase 1)
- H1-2 (H1.2 linker histone, cluster member)
- CAPN3 (calpain 3)
- SREBF2 (sterol regulatory element binding transcription factor 2)
- ETV1 (ETS variant transcription factor 1)
- TMCC1 (transmembrane and coiled-coil domain family 1)
- H2AC6 (H2A clustered histone 6)
- TUBA1A (tubulin alpha 1a)
- RRAGD (Ras related GTP binding D)
- S100P (S100 calcium binding protein P)
- PBX3 (PBX homeobox 3)
- MAPRE2 (microtubule associated protein RP/EB family member 2)
- ATF3 (activating transcription factor 3)
- TBX3 (T-box transcription factor 3)
- SERPINB9 (serpin family B member 9)
- CYFIP2 (cytoplasmic FMR1 interacting protein 2)

Down-regulated or lower (126):
PBLD, ADORA2B, AURKA, CCNA2, KIF20A, LPAR1, CKS1B, PLBD1, BIN1, SERPINH1, BCAT1, IL7R, BUB1, PCLAF, KRT5, CDC42, SPRR3, SUV39H1, SNRPE, H4C3, CBX1, FSCN1, GGH, ENG, CCNB2,
SNRPB, SHCBP1, TSPAN4, FOLR1, IFITM2, TMEM243, ZNF22, SMC2, AQP3, CDC25A, RRM2, PAICS, CDK1, HPGD, EREG, HSPA8, LRRC17, LDHB, MCM6, MAL, IGFBP7, PDGFC, UBE2C, MELK, RBP1,
GINS1, IGFBP2, RACGAP1, CXCL14, RFC3, SPINK5, CSTA, TYMS, ARHGDIB, RFC2, COL3A1, FAM3C, SPC25, TM4SF1, SSBP1, DLGAP5, BIRC5, FGFR3, KRT6A, AUTS2, TACSTD2, USP1, DCK, POLE2, IFITM1,
PYCR1, ANP32B, HSPB1, CD59, TPRKB, SMAGP, CSE1L, LHX2, TMEM109, HOPX, HSPD1, FXYD5, WT1, ANXA1, ATF1, LY6E, CCT2, TIPIN, TMPO, CA12, TEX10, EMX2, NETO2, PTX3, MUC16,
RFC4, ACSL5, PBK, MAD2L1, TPX2, LAPTM4B, IFITM3, YKT6, PLPPR1, CPM, TOP2A, FABP5, STMN1, EIF4E2, FKBP11, POLR2I, P3H2, CYTIP, S100A2, PARP2, NME1, DUSP2, DPYD, QKI, NR1H2,
ENPP2
